Organism: Homo sapiens
Source: Enrichr library LINCS L1000 Chem Pert
Set type: genes differentially expressed after treatment with a drug or compound
Resource: https://clue.io/

Up-regulated or higher (84):
ABI2, ABI3BP, ABL1, ADCYAP1, ADH5, ADO, ALG12, AMACR, APMAP, APOE, ARF6, ARHGAP28, ARID4B, ARID5B, ARPC2, ASMTL, ATP2B1, BATF, BET1, BHLHE40, BNC2, CA12, CA14, CA5BP1, CACNA1D,
CACYBP, CAV2, CBFA2T2, CCL18, CDC20, CDC40, CDKN2A, CEP68, CFAP45, CFH, CFLAR, CLCN7, CLU, CSF2, DCAF6, DDB2, DDN, DKK3, DLGAP4, DNAJB4, DPM2, DSG2, DUSP22, DYRK1B, ENSA,
ETV2, FAM163A, FBXO24, FOXC2, GAPDH, GHR, GMNN, GPR12, HLA-DRA, HLTF, HMGA2, HTR5A, IL21R, JPT2, KBTBD11, LIG3, LOX, MIA2, NAXD, NOP14-AS1, NR1H2, PEX5L, PLPBP, PROS1, RTN3,
SH3BP5, STK10, TBC1D9B, TCERG1, TMEM230, TMEM59L, UBQLN2, WSB1, ZWINT

Down-regulated or lower (50):
ABCC6, ABCC8, ACOT13, ALOX12, ARL1, ASB1, ATP6V1D, BAD, CD47, CDC14B, CDH18, CENPA, CHD3, CHD7, DAXX, DBN1, DEGS1, DOCK6, DSP, EED, EFCAB14, EGFR, ELK4, ELSPBP1, ERP44,
FEZ2, FRAT2, FXYD3, GAP43, GAS7, GATA3, GFI1B, GK, GPX7, GUCA2B, GUCY1A2, H2AC8, HROB, IKBKE, NRSN2, OXCT1, PIN1, PSME2, RETREG2, RPN1, STAT5B, TFDP1, TIMM17B, TRMT5, ZC2HC1C

Gene set: CPC015 MCF7 24H-thiothixene-10.0
